# CPC005 VCAP 24H-calcipotriol-10.0

Organism: Homo sapiens
Source: Enrichr library LINCS L1000 Chem Pert
Set type: genes differentially expressed after treatment with a drug or compound
Resource: https://clue.io/

Up-regulated or higher (9):
- AKR1C2 (aldo-keto reductase family 1 member C2)
- APOF (apolipoprotein F)
- ASB4 (ankyrin repeat and SOCS box containing 4)
- INHBE (inhibin subunit beta E)
- ITGA8 (integrin subunit alpha 8)
- MTCL1 (microtubule crosslinking factor 1)
- NPY (neuropeptide Y)
- PDS5A (PDS5 cohesin associated factor A)
- SPICE1 (spindle and centriole associated protein 1)

Down-regulated or lower (8):
- CROCC (ciliary rootlet coiled-coil, rootletin)
- EXTL1 (exostosin like glycosyltransferase 1)
- HNRNPL (heterogeneous nuclear ribonucleoprotein L)
- ELK1 (ETS transcription factor ELK1)
- C2 (complement C2)
- BCAT1 (branched chain amino acid transaminase 1)
- AGRN (agrin)
- SMNDC1 (survival motor neuron domain containing 1)
